calycanthine-6221
Homo sapiens, Harmonizome dataset CMAP Signatures of Differentially Expressed Genes for Small Molecules

Set type: small molecule perturbation
Association: gene-small molecule associations by differential expression of gene following small molecule perturbation
Measurement: gene expression by microarray

Increased expression (100):
CDC25C, INPP4A, GUSBP3, VPS54, RPGR, CEP68, VDAC3, GATA1, HEXA, NXPH4, ZFPL1, LSM14B, AKAP8L, CHKB, ABHD18, AP1S2, CACNB1, SLC8B1, OSMR, OBI1, PTGIS, ACBD4, SND1-IT1, ACSF2, ARL1,
TYMS, TMPRSS2, TMA16, GID4, PLTP, ENTPD7, NGLY1, TSC22D3, FBXL18, AKR1C1, KLF9, EML3, TMOD3, GAD1, WDR48, ADGRF5, TMPRSS3, SLC25A21, AK2, PMAIP1, MAPK8IP3, ZNF571, HOXA4, ZNF419, MAX,
RAPGEFL1, MYL5, GDPD5, RPL13P5, TBCD, PGGT1B, DBN1, GNG7, BABAM2, R3HCC1L, YY1, PHLDB1, PKD1, CAPRIN2, MCM3AP, NAB2, EPB41L2, BAZ2A, MGC12488, IFI6, PMS2P3, VPS53, ZNF365, TIMM8A, PATZ1,
TFPI2, MICAL1, STARD3, MAPK13, PDCD4, ITM2B, TAPBP, MICALL1, ZBTB43, KLF5, MUL1, C5AR2, ATG10, PMCH, RAPSN, KIAA0040, PPP2R3A, KIAA0930, INHBA, TK2, NFE2L3, ARSB, UBE2L3, ZBED4, VARS1

Decreased expression (98):
- FA2H (fatty acid 2-hydroxylase)
- ONECUT2 (one cut homeobox 2)
- RGS19 (regulator of G protein signaling 19)
- MED22 (mediator complex subunit 22)
- ZKSCAN3 (zinc finger with KRAB and SCAN domains 3)
- IGFLR1 (IGF like family receptor 1)
- JMJD4 (jumonji domain containing 4)
- VAV1 (vav guanine nucleotide exchange factor 1)
- PIBF1 (progesterone immunomodulatory binding factor 1)
- KAT2A (lysine acetyltransferase 2A)
- SREK1IP1 (SREK1 interacting protein 1)
- RECQL4 (RecQ like helicase 4)
- FKBP10 (FKBP prolyl isomerase 10)
- MT1H (metallothionein 1H)
- KYAT1 (kynurenine aminotransferase 1)
- ZNHIT2 (zinc finger HIT-type containing 2)
- HOOK1 (hook microtubule tethering protein 1)
- USP36 (ubiquitin specific peptidase 36)
- KLHL36 (kelch like family member 36)
- TRAPPC2 (trafficking protein particle complex subunit 2)
- PPIP5K1 (diphosphoinositol pentakisphosphate kinase 1)
- LRRC49 (leucine rich repeat containing 49)
- RANBP17 (RAN binding protein 17)
- ZNF23 (zinc finger protein 23)
- TEAD3 (TEA domain transcription factor 3)
- BRAF (B-Raf proto-oncogene, serine/threonine kinase)
- KDM5C (lysine demethylase 5C)
- SLC12A8 (solute carrier family 12 member 8)
- MITF (melanocyte inducing transcription factor)
- ZC3H12A (zinc finger CCCH-type containing 12A)
- GTF3C5 (general transcription factor IIIC subunit 5)
- DGCR11 (DiGeorge syndrome critical region gene 11)
- LAMB3 (laminin subunit beta 3)
- DDIT3 (DNA damage inducible transcript 3)
- RIGI (RNA sensor RIG-I)
- VWA1 (von Willebrand factor A domain containing 1)
- UBXN6 (UBX domain protein 6)
- AKR1C3 (aldo-keto reductase family 1 member C3)
- CUEDC1 (CUE domain containing 1)
- NSD1 (nuclear receptor binding SET domain protein 1)
- LIG4 (DNA ligase 4)
- USP5 (ubiquitin specific peptidase 5)
- OLFML3 (olfactomedin like 3)
- PIP5K1C (phosphatidylinositol-4-phosphate 5-kinase type 1 gamma)
- CDKN1A (cyclin dependent kinase inhibitor 1A)
- ECHDC3 (enoyl-CoA hydratase domain containing 3)
- ERCC5 (ERCC excision repair 5, endonuclease)
- MATCAP2 (microtubule associated tyrosine carboxypeptidase 2)
- RHPN1-AS1 (RHPN1 antisense RNA 1)
- KLK5 (kallikrein related peptidase 5)
- ENTPD5 (ectonucleoside triphosphate diphosphohydrolase 5)
- ZNF492 (zinc finger protein 492)
- IL17RA (interleukin 17 receptor A)
- RSPH14 (radial spoke head 14 homolog)
- KIFAP3 (kinesin associated protein 3)
- STARD13 (StAR related lipid transfer domain containing 13)
- EDEM1 (ER degradation enhancing alpha-mannosidase like protein 1)
- CD302 (CD302 molecule)
- SLC26A6 (solute carrier family 26 member 6)
- GIT1 (GIT ArfGAP 1)
- CENPT (centromere protein T)
- LCP1 (lymphocyte cytosolic protein 1)
- LRP5L (LDL receptor related protein 5 like (pseudogene))
- GPR19 (G protein-coupled receptor 19)
- CFD (complement factor D)
- CHMP7 (charged multivesicular body protein 7)
- SKIC2 (SKI2 subunit of superkiller complex)
- CNPY3 (canopy FGF signaling regulator 3)
- SCAMP4 (secretory carrier membrane protein 4)
- FAM174C (family with sequence similarity 174 member C)
- RNF126P1 (ring finger protein 126 pseudogene 1)
- LRFN3 (leucine rich repeat and fibronectin type III domain containing 3)
- DNAJB2 (DnaJ heat shock protein family (Hsp40) member B2)
- NCAM2 (neural cell adhesion molecule 2)
- SCGB2A2 (secretoglobin family 2A member 2)
- RPRM (reprimo, TP53 dependent G2 arrest mediator homolog)
- PTPRU (protein tyrosine phosphatase receptor type U)
- SLC41A3 (solute carrier family 41 member 3)
- RAB3IL1 (RAB3A interacting protein like 1)
- WDR19 (WD repeat domain 19)
- CLUH (CLUH binding protein of NUMT mRNA)
- XRCC1 (X-ray repair cross complementing 1)
- ANKRD36 (ankyrin repeat domain 36)
- EVPL (envoplakin)
- TRAIP (TRAF interacting protein)
- RAD54L2 (RAD54 like 2)
- FBXO22 (F-box protein 22)
- DYNC2H1 (dynein cytoplasmic 2 heavy chain 1)
- SNUPN (snurportin 1)
- STAG3L4 (STAG3 cohesin complex component like 4 (pseudogene))
- ZNF268 (zinc finger protein 268)
- PC (pyruvate carboxylase)
- ABCF3 (ATP binding cassette subfamily F member 3)
- AHDC1 (AT-hook DNA binding motif containing 1)
- MCRS1 (microspherule protein 1)
- IGFBP2 (insulin like growth factor binding protein 2)
- LOC730101 (uncharacterized LOC730101)
- MED15 (mediator complex subunit 15)
